Set: Fludrocortisone Acetate-125 mg/kg in CMC-Rat-Heart-5d
Species: Rattus norvegicus
Database: Enrichr library DrugMatrix
Set type: genes differentially expressed in rat or human cells and tissues after a compound
Resource: https://ntp.niehs.nih.gov/drugmatrix/

Up-regulated or higher (302):
Abcb6, Abhd18, Acadl, Acadvl, Acat1, Acot13, Acox1, Acsl1, Acta1, Acy1, Adora3, Adprhl1, Adra1b, Adsl, Agl, Aifm1, Alas1, Alb, Anxa5, Apoc1, Apoe, Apoo, Aqp7, Araf, Arid2,
Arl1, Arl6ip5, Atf3, Atp1b1, Atp5f1d, Atp5mc1, Atp5mf, Atp5po, Baat, Babam2, Bag3, Baiap2, Banf1, Bhlhe41, Bola1, Bola3, Bpnt1, Bsg, C1qb, C1qc, Capn15, Ccng1, Cd36, Cep19, Chchd3,
Chkb, Chst10, Ciao2a, Ciapin1, Clic5, Clpp, Clybl, Cmbl, Coq7, Coq9, Cox10, Cox14, Cox17, Cox7b, Cpt1b, Cpt2, Crat, Cryab, Csnk1d, Csrp3, Ctsl, Cyb5b, Cycs, Cyp1a1, Cyp4b1,
Dapk1, Dcxr, Ddx1, Decr1, Dgat2, Dhrs7c, Dnajb9, Dram2, Dusp2, Eci3, Eef1b2, Eif2s1, Eif3a, Eif3g, Eif4ebp1, Eif5, Ephx2, Etf1, Ezr, Faap24, Fahd2a, Fbln2, Fh, Fhl1, Fitm1,
Fitm2, Fkbp1a, Fkbp5, Fmc1, Foxa3, Furin, Gal, Gatad2b, Gbe1, Gclm, Gda, Glod5, Glul, Gpcpd1, Gpihbp1, Gripap1, Grpel1, Gstp1, Gyg1, H1f0, Hadhb, Hcfc1r1, Herpud1, Hikeshi, Hipk1,
Hipk2, HIST1H4B, Hltf, Hmga2, Hp, Hprt1, Hrg, Hspa8, Hspb7, Idh3a, Idh3g, Ifngr1, Iftap, Igfbp3, Inhbe, Irf7, Isg20l1, Ivns1abp, Kat2b, Kcna2, Kcnt1, Khk, Klf9, Lamp1, Lamtor1,
Ldhb, Lgals3, Lias, Lmcd1, Lmod2, LOC100125365, LOC120101643, Lrg1, Lrpprc, Lypla1, Lyve1, Mag, Map2k5, Mcee, Mcrip2, Med1, Mfge8, Mgst1, Mif, Mkks, Mlycd, Mmp14, Mmp2, Mrpl15, Mrpl16,
Mrpl30, Mrpl32, Mrpl42, Mrps14, Mrps18b, Mrps23, Mrps25, Mrps9, Msrb1, Mtch2, Mtr, Mybpc3, Mypn, Ndrg4, Ndufa10l1, Ndufaf8, Ndufb7, Nexn, Nit2, Nlgn2, Nsa2, Nudt7, Oas1k, Obscn, Odc1,
Oxr1, P4ha2, Park7, Pcca, Pcsk7, Pdk1, Pdk4, Pdp1, Pebp1, Pecr, Pgam1, Pgm1, Phldb1, Phpt1, Pitpnb, Plbd1, Plpbp, Plpp7, Pnpla2, Pola2, Popdc1, Ppfibp1, Ppp1cb, Ppp1cc, Ppp4r3a,
Prodh1, Prpsap2, Psma1, Psmb3, Psmc2, Psmc4, Psmd11, Psmd2, Ptgds, Ptp4a3, Ptpn11, Pxmp2, Ramp2, Rangrf, Rapgef5, Rasl10b, Retsat, Rexo2, RGD1564906, RGD1565889, Rpl12, Rpl39, Rps11, Rps15, S100a4,
S100a9, Samm50, Scn4a, Scp2, Sec31a, Selenop, Septin2, Serpina3c, Serpina3n, Sesn1, Sgcb, Slc16a1, Slc25a20, Slc25a3, Slc25a4, Slc35f5, Slc3a2, Slc4a3, Slc7a6, Smad5, Smim7, Smim8, Xdh, Srsf5, Suclg1,
Sult1a1, Sycn, Tacr1, Tcea3, Tfrc, Timm10, Tmem126a, Tmem134, Tmem141, Tmem256, Tnfrsf12a, Tns1, Tomm22, Tpd52l1, Trak2, Trim63, Trnt1, Tst, Txnip, Ubl4a, Usp2, Vps51, Wbp2, Wdr45, Wdr83os,
Ywhag, Ywhah

Down-regulated or lower (298):
Abi3bp, Acaa2, Acadm, Acads, Acta2, Actn2, Adamts1, Agrn, Akr1a1, Akr1b1, Akt1, Alas2, Alpk3, Amfr, Anapc5, Ankrd10, Ankrd13c, Anp32e, Aoc3, Ap1s2, Arf4, Arhgap21, Arl2bp, Atp5f1c, Atp5mc2,
Atp5mc3, Bckdhb, Bmal1, Bri3, Btbd1, Btf3, Btg2, Bzw2, Canx, Carhsp1, Casq1, Cav1, Cavin1, Cavin2, Cavin3, Cbx6, Ccdc141, Ccdc80, Ccl5, Ccnd2, Ccni, Cd48, Cd74, Cdc50a, Cdkn1a,
Cdv3l1, Cep85, Cfl1, Cisd1, Clic2, Clu, Col14a1, Col2a1, Col4a1, Col4a5, Col5a1, Col5a3, Col6a1, Col6a3, Cope, Cox5a, Cs, Csde1, Csrp1, Cul3, Cxcl12, Cxxc5, Dcn, Ddi2, Ddx6,
Dennd5a, Depp1, Dhrs11, Dlc1, Dnpep, Doc2g, Dpagt1, Dpp4, Dstn, Dync1i2, Dyrk2, Echdc2, Echs1, Egln1, Ehd2, Eif4a1, Eln, Fblim1, Fhl2, Flna, Fos, Fth1, G0s2, Galnt2, Gask1b,
Gja1, Gnb1, Gpc1, Hadh, Hibadh, Hnrnpm, Hopx, Hrc, Hsbp1, Hspa5, Hspb6, Htra1, Htra3, Ibsp, Igfbp5, Igfbp6, Il2rg, Immt, Inpp5a, Irf2bpl, Itm2c, Kank1, Kdelr2, Kiaa1191, Klf4,
Pnp, Kmt5a, Lage3, Lama4, Lamb1, Laptm4b, Ldb3, Ldha, Ldhal1, Lgals3bp, Lhfpl6, Lix1l, LOC100910973, LOC685548, LOC690109, Loxl1, Loxl2, Lrrc4b, Ltbp4, Lum, Macrod1, Macroh2a1, Maf1, Maged2, Man1c1,
Marchf6, Marcks, Marcksl1, Mef2a, Mgp, Mlip, Mmp15, Mpc1, Mrpl28, Mrpl43, Mrps5, Mrps7, Msl2, Mtss1, Mtus1, Mxd4, Myadm, Myh9, Napa, Ndufa3, Ndufb5, Ndufb8, Nedd4, Nek7, Nid2,
Nme2, Nnt, Nomo1, Npc2, Nrep, Obscn, Ostf1, Otud4, P4hb, Palm2akap2, Paqr6, Pcbp1, Pcolce, Pdia3, Penk, Pgk1, Phospho1, Pkdcc, Plbd2, Plcg1, Plpp3, Plxnd1, Pnrc1, Poglut3, Pole4,
Postn, Ppp1r14c, Ppp1r9b, Ppp2ca, Prkar1a, Psma6, Psmb7, Psme1, Pxdn, Pyroxd2, Qki, Rab11fip5, Raly, Rbbp7, Rbm39, Rcan2, RGD1561181, Rhoc, Rnf10, Rnpep, Rock2, Rpl23, Rpl6, Rps17, Rps19,
Rps20, Rps3a, Rpsa, Rrad, RT1-Da, Rtl8a, S100a16, Scn1b, Scn7a, Sdcbp, Sdhb, Sdhd, Selenof, Selenow, Sema6a, Septin4, Sert1, Sh3bgr, Sln, Smpd1, Snw1, Snx33, Snx5, Sod2, Sorbs1,
Sorbs2, Sparc, Sparcl1, Sptbn1, St3gal6, Stk10, Sub1, Sypl1, Tagln2, Tarbp2, Tcf4, Thada, Tie1, Tjp1, Tln1, Tmem204, Tmem38a, Tmem65, Tmem82, Tmod3, Tnni3, Tob2, Tpm2, Tpm4, Tppp3,
Tprg1l, Tpt1, Trim72, Tsc22d1, Tsc22d4, Tsen34, Tspan12, Tspan3, Tubb5, Txn1, Ube2b, Ucp2, Uqcrc2, Uqcrh, Urod, Vdac2, Vegfa, Vim, Wdr13, Wsb2, Zbtb7a, Zeb1, Zfp36l1
